Organism: Homo sapiens
Source: Enrichr library Diabetes Perturbations GEO 2022
Set type: genes differentially expressed in disease samples or models against controls
Resource: https://appyters.maayanlab.cloud/#/Gene_Expression_T2D_Signatures

Down-regulated or lower (221):
ACTA1, ACTA2, ACTN2, ACTN3, ADAMTS2, ADRB2, AEBP1, ALB, ALDH1A1, ALPK3, AMPD1, ANGPTL1, ANKRD2, ANKRD23, ANO5, ANPEP, ANXA1, APOBEC2, ASPN, ATP2A1, AXL, BGN, BMP5, C1QA, C1QB,
C1QC, C3AR1, C7, CACNA1S, CACNA2D1, CAP2, CASQ1, CASQ2, CCDC80, CD34, CD9, CFH, CILP, CKM, CKMT2, CLIP4, CMYA5, COL12A1, COL14A1, COL1A1, COL1A2, COL3A1, COL5A2, COL6A1, COL6A2,
COL6A3, COL8A1, COX6A2, CPXM2, CRYAB, CSF1R, CSRP3, CTSC, CTSH, CTSS, CYBB, CYP1B1, DCN, DDIT4L, DDR2, DPT, DPYSL3, ECM1, EEF1A2, ELN, EMP1, ENO3, F13A1, FADS3, FBLN1,
FBLN2, FBLN5, FBN1, FGL2, FHL1, FLNC, FN1, FNDC1, FSTL1, FXYD6, GAS6, GATM, GOT2, GPC3, GSN, HSPB6, HSPB7, HTRA3, IFITM3, IGF1, IGFBP4, IGFBP6, INHBA, INMT, ISLR,
ITGBL1, ITM2A, KLHL31, KLHL41, LBP, LCTL, LDB3, LEP, LMOD2, LMOD3, LOX, LRRC2, LSP1, LUM, LYVE1, MAP4, MB, MEF2C, MEST, MFAP4, MFAP5, MGP, MLIP, MMP2, MPZ,
MRC1, MYBPC1, MYBPC2, MYH1, MYH11, MYH2, MYH4, MYH7, MYL1, MYL2, MYL3, MYLK2, MYO18B, MYOM1, MYOM2, MYOT, MYOZ1, MYOZ2, NEB, NEXN, NID1, NNT, NOX4, NPR3, NRAP,
OBSCN, OGN, OLFML3, PAM, PCOLCE, PDE4DIP, PDGFRA, PDGFRL, PDLIM1, PDLIM3, PENK, PGAM2, PKIA, PLXDC2, PMP22, PPP1R3A, PRG4, PRRX1, PVALB, PYGM, RARRES2, RCN3, RNASE4, RPL3L, RTN2,
RYR1, S100A6, SBK2, SCN4A, SERPINF1, SERPING1, SFRP1, SFRP2, SFRP4, SGCG, SLC25A12, SMPX, SMYD1, SNCG, SPARCL1, STAB1, SVIL, TCAP, TGFB3, TGFBI, THBS2, THBS4, TIMP2, TMEM100, TMEM176B,
TMEM45B, TMOD1, TMOD4, TNNC1, TNNC2, TNNI1, TNNI2, TNNT1, TNNT3, TNXB, TPM1, TPM2, TPM3, TPPP3, TRDN, TTN, TXLNB, USP13, VCAN, VSIG4, XIRP2

Gene set: GSE37248 hFXRBat-AdiposehsFXR Mm Chip BAT
Study: GSE37248
